Organism: Homo sapiens
Source: Harmonizome dataset CM4AI KOLF21J CRISPRi Gene Perturbation Atlas
Set type: gene perturbation
Association: gene-gene perturbation associations by differential expression of gene A following perturbation of gene B
Measurement: gene expression by RNA-seq

Increased expression (237):
FCER2, UGT1A8, EPPIN, WNT3A, HGF, OSGIN1, UNC13C, TCHH, PEAR1, GSTM5, OR2J3, TXNDC2, PTX3, SERPINA11, TEX101, RHOXF2, SPDYE6, ABCC3, TNFRSF13B, SLC6A7, MAP3K7CL, TREM1, ZNF503, SLC26A1, GFAP,
MANSC4, LILRB3, SYCE3, TCP11, SPDYE11, B3GNT3, IL2RB, MPL, ETV2, TMEM132C, SLC10A5, LHX1, KCNE1, LCN12, C9orf152, SIGLEC7, SSTR5, MYOM3, HCRTR2, ARSF, ANKRD10, SFTPB, TPSD1, SNPH, C1orf146,
FGF9, ANXA10, SPATA31H1, DIPK2B, NECTIN4, PSPN, OPRM1, TYROBP, HBG2, PNLIPRP1, TRPC7, KRT86, MLN, CCDC187, TAFA3, FLACC1, CIMIP4, EXOC1L, KIF1C-AS1, IRF2-DT, C1orf232, RHEX, H2AC4, IHO1, TUBB8B,
ODAPH, FOXN4, SLC2A2, KLHDC7B, GJD4, TCF24, CFAP43, CFAP45, TBX5, APOBEC4, RNF113B, TPTE, TLR1, TMCO2, IDS, FMR1NB, PNPLA1, ZMYM1, ABCC11, ADRB1, WDR64, ARL14EPL, LEKR1, PARVG, SDR16C5,
RNF183, LRRN4CL, TMEM235, LMOD2, GP1BA, TFAP2A, EBF2, DNAJB13, GPR68, APLNR, OR56A4, SPHKAP, LHX2, P2RX7, RBBP8NL, LPAR5, CYTH4, MC5R, MAPK11, ZNF471, CEACAM16, FLRT3, CDC20B, GSTA1, OLFML1,
HRCT1, NPHS2, CBX8, MAP6, CFAP47, ZFP92, KLK13, F11, CLRN1, TNN, THTPA, PDCD1LG2, ITGB3, AQP6, ITGA11, CYP2C18, CRYBB2, FUT6, GH2, SLC51B, ICAM2, MAGEC3, KIF12, LY6G6C, AZU1,
ASCL2, STRC, IL27, BTG4, IRX4, TPRX1, BTBD16, ANXA2R, CD22, AMIGO3, GCNT3, ZC2HC1B, PITX2, DNAJB7, SPNS3, KLHL10, SLA, TRPM1, TMEM86A, APOL1, CYP2J2, LRRC74B, NKX6-1, GPBAR1, SYTL4,
CCNO, TYR, ERVV-2, TMPRSS15, SERPINB4, SPP1, PPP2R2A, PAH, MLF1, SEMA4G, PSMD9, ZSCAN26, ACVR1, KRI1, HDAC7, ZNF433, PCDHB10, RAB5C, COMMD3, TFIP11, ONECUT1, OBSCN, RBM44, LAMB4, DIPK2A,
ZNF541, SLC39A7, MTA3, GTF2H2, TEX12, TYK2, ZNF888, KIF13B, CLP1, RNF139, C15orf40, VAMP5, NAV3, RILPL2, EVI5L, ESS2, AS3MT, ZNF589, MAML2, VPS54, PRKAB2, CTSZ, TLK1, STAC2, B4GALT6,
ACTR8, PNPLA2, TAFA4, DRAXIN, HEXA, CCM2, ZNF578, RPS29, SPIN2A, SCRN3, PPP1R35, ZNF567

Decreased expression (112):
CHD5 EIF3CL JUN KIF26B MST1 TNFRSF19 TACSTD2 PDGFRA NHLRC1 SLC9A2 PITPNM2 PIGZ FGF20 NT5E CAPS BRINP2 GJB1 NME3 HCRTR1 CHTF8 PI15 CORIN PRRT1 FAM186A EMILIN3
TEX11 H3C14 CTSS SPMIP3 GPR149 RPS21-DT CATSPERT KRABD2 ZXDB UPK3BL1 SMIM36 SETX EXTL1 MTMR11 TNFRSF11B TAF7L C1orf87 PRDM6 OTOG DDX41 CTNNBL1 FHL1 SUSD5 DDX50 ZNF616
ARMC8 C19orf53 TMSB4X MED23 POU5F1B SURF4 ZNF723 TEDC1 AQP3 MAFF PHF3 TXNDC12 ZNF331 RAB33B NCKAP1 CCDC120 ULK3 NRN1L H4C11 ADAP1 RALBP1 ZNF227 TCEAL8 SFI1 TLE3
CSTF2 PLXNC1 ZNG1F MYL9 SRPX FDX2 STX18 SH3BP5L ODC1 NR4A2 ARHGAP19 RDX ATAD2 CCL2 TPH2 UBE2S SDHC TWIST2 KIFAP3 ZIC3 PARP9 ITLN2 CCDC183 KCNE5 CNOT3
NPW CERK ARHGAP32 TLN1 MORC4 FRS2 ECT2 METTL25 PPFIA2 POLR1F KIF22 SRRT

Set: USP7
ubiquitin specific peptidase 7 (herpes virus-associated).  (NCBI Entrez Gene Database, 7874)
